F2RL1 knockdown 96h PC3
Homo sapiens, Enrichr library L1000 Kinase and GPCR Perturbations

Set type: genes differentially expressed after knockdown, knockout, mutation or overexpression of the named gene
Resource: https://clue.io/

Up-regulated or higher (300):
AAK1, ABCC10, ABHD18, ABHD8, ACADVL, ACKR1, ACTL7A, ACVR1, AGO1, ALDH1L1, AP1G1, AP5Z1, APOA1, ARHGEF17, B3GALT4, BCL2L14, BHMT2, BICRA, BMP3, BSDC1, C2CD3, C3orf36, C5, C5orf22, CACNB2,
CACNB3, CADPS, CARF, CASP6, CCT5, CCZ1B, CD52, CDH4, CDO1, CEP164, CEP290, CEP295, CERNA1, CES1, CHD3, CLEC4A, CLOCK, CMTR1, CNTN2, COLQ, CORT, CRAT, CRYGB, CSF2, CSNK1D,
CSNK1G1, CST4, CSTPP1, CYB5R4, DAB1, DENND4A, DHX34, DKK2, DMXL1, DNASE1L2, DOC2A, DOT1L, DSTYK, DTNA, DYRK3, E2F3, EFCAB6, EFEMP2, ENPP1, ENTPD3, EPB41, EPPIN, EPS15L1, ERCC8, ERI3,
ERP44, EXO5, EXOC7, FAM106A, FAM193A, FAM204A, FASLG, FBXW12, FCGR1BP, FCGR2A, FETUB, FLJ21369, FMO6P, FOXI1, FPR2, FYN, GATC, GBA1LP, GGA1, GGA3, GJA1, GPM6B, GPR132, GRB10, GRM5,
GSC2, GTF2F1, GTF2I, HAO1, HBP1, HCRT, HFE, HGF, HHLA2, HIVEP1, HLA-C, HLCS, HP, HPR, HRC, HRH2, HSD17B6, HUS1, HYDIN, IFT56, IGKV1-5, IGKV1D-8, IL20RA, IL21, IL2RA,
INTS15, INTS8, IQCK, IQSEC3, IRF3, KCND1, KCTD17, KDM4A, KIAA0894, KIF25-AS1, KIF26B, KLF17P1, KLHL28, KLK3, KPTN, KRAS, LARS1, LAS1L, LGI1, LINC00115, LINC00597, LINC03124, LOC220077, LOC399491, LOC647070,
LRRC37A3, LY96, LYZL6, MAGOH2P, MAK, MANEA, MBTD1, MDK, MFSD11, MGC12488, MICU1, MORC2, MOS, MPP3, MRPL13, MTCL2, MZF1, MZT2B, NAIP, NAP1L2, NCOR1, NDFIP1, NDUFB8, NEFH, NEUROG1,
NIPBL, NPY4R, NRXN1, NTRK3, NUP214, OR7C1, PAIP1, PAIP2B, PANX1, PAQR5, PCDHA2, PCDHB6, PCDHGA8, PHF2, PHLDA3, PIAS1, PKDREJ, PKP4, PLA2G7, PLAGL2, POGZ, POLR2C, PPM1B, PPP1R10, PPP1R9A,
PRDM13, PRKDC, PRKRIP1, PROC, PRR11, PRSS21, PTAFR, PTGER1, PWAR5, PYHIN1, QTGAL, RAB29, RAB5B, RBCK1, REL, RELA, REV1, RNF122, RNF185, RNF19B, RNF2, RNFT1, RPH3A, RPL37A, RPRD1A,
RPS14, RPS6KA2, RREB1, RUNX1-IT1, RXFP3, SCAI, SCAPER, SCN7A, SCRN3, SELENOW, SFI1, SGK1, SLC2A11, SLC2A4, SLC38A1, SLC4A2, SLC4A5, SLC6A16, SLC8A1, SMIM14, SMIM2, SMPDL3B, SND1-IT1, SOD2, SOHLH2,
SPIDR, ST6GALNAC5, STAU2, SUPT7L, SYNGR4, SYNPO2L, SYT1, SYT12, TAAR2, TAF7, TAOK1, TAP2, TESMIN, TH, THTPA, TMCC1, TMEM144, TMEM158, TMEM41B, TNFRSF21, TNFRSF25, TNIP3, TNNT1, TRIM21, TRPV5,
TTBK2, TUT4, UBXN2B, VN1R1, VPS13C, VPS53, WIZ, WWC2, XPNPEP3, ZC2HC1C, ZCCHC8, ZFAND6, ZIC4, ZNF287, ZNF292, ZNF337, ZNF354A, ZNF362, ZNF484, ZNF493, ZNF576, ZNF580, ZNF721, ZNF839, ZSCAN31

Down-regulated or lower (300):
NDUFAF5, HOOK1, MBL1P, TLX1, DDT, ASB7, CEP97, THAP3, NME7, RECQL5, TTC12, DCP2, BCORL1, CLDN9, ARL4D, ANKRD28, ECHDC3, DNM1L, HNRNPUL2, MAP2K6, DAD1, RUNDC3A, GP9, SEC24D, SLC35C1,
RWDD1, NAGPA, FBP2, OR3A2, TONSL, ADH6, PADI1, TIMM23, CLCNKB, NKAIN1, RPS9, GFER, KCNG1, CNOT1, RFXAP, RAN, ARHGEF11, LFNG, RNF32, ZDHHC6, LRPPRC, ZXDB, AP1S1, FEV, PROSER1,
SAP30BP, PHLPP1, CORO7, SYT5, MAPKAPK2, KCNC3, COA1, AASS, CASR, SSTR5, CHRNA2, XRCC4, TUBA4B, RABGGTA, C1orf105, PSPN, SLC39A1, COPS7A, ZNF263, NPIPA1, JPT2, DPF1, ASIC4, TXLNG, HAND2,
CLIP2, CAPG, MOCS3, UBXN6, JMJD7, TUBGCP5, IGLV4-60, H4C13, GOLGA1, TTC38, HCRTR1, LONP1, PDX1, RHOC, CEP350, SLC12A4, AOC4P, OPRD1, MYO19, RAB1A, FBXO4, DDX47, CCDC181, BLZF1, SUN1,
WIPI1, PGP, PRAF2, MAP3K9, NELL1, GABARAPL3, H2BC14, GSTM1, AQP6, TUBA4A, ZNF480, CPNE6, USP9Y, MAB21L4, MFAP4, ZNF675, NBAS, DERL2, GP6, TIA1, BRF1, MTHFR, ZNF696, ADAM20, YIPF5,
TBX4, ZFTA, TM9SF3, DPYSL4, PKMYT1, RABL6, PIK3C3, CCT6B, MEF2D, TTK, ATF7, BIN1, LILRB3, CDCA3, DDN, CFAP410, HLA-DMB, AFG2B, EYA3, P3H1, NFKBIL1, KDM5B, ATIC, PLGRKT, RPS15,
IGFALS, LOXL2, OGN, CDC6, FANCC, H2BC11, TYRO3, CXCR3, TEDAR, MXD1, PLK4, NCOA2, ADAMTSL2, ZNF771, KIF5A, ARL14, REM1, TGDS, TFDP1, NDUFA9, OTUB2, EVC, ZNF207, GAS1, H2BC3,
CHIA, ROBO4, C13ORF41, NCAM2, ZWINT, KPNA3, LGALS14, GLP1R, GLI1, IFNA6, BBS7, TLX2, DMBT1, BUB3, NAGLU, CHST3, GOLGA2P5, GABRG3, ULBP1, MKRN3, MUC6, HCG4, TKFC, EFNA3, NPR1,
OSM, MRPS28, ANXA2P3, ZNF324B, PCDH1, C22orf31, GRIK2, EEF1A2, CDY1, TIMP1, E2F5, TBXT, GTF2F2, TMEM120B, FGF8, NR2C2, NACA2, LOC100294145, TRIM17, NIF3L1, MRM1, HSD17B14, PRSS12, DCAF7, PCBP1,
LOC80054, GLB1L, CAMK4, RAD51B, PCMT1, TEX28, CDH3, MEAF6, PF4, EPHX3, CLCN1, NME1, ACSL1, CCDC186, GPR135, ENDOU, RBBP9, SRRM1, ARFGAP1, SEPTIN6, WDR4, CCT8L2, TRMT61A, RPS8, HOXB9,
CLDN1, TCF12, TMEM186, LEPR, KLHL29, ZBTB5, NPAS1, FASTKD2, KLRC3, AATF, ATXN7L1, WDHD1, ASB6, MINK1, BCAS2, POLR3K, ZNF613, NGF, TBC1D22B, SYDE1, NPPA, SRPRA, NRBP1, ZMYND10, PTPA,
TRIM3, KSR1, TRAF2, XRCC5, C14ORF56, CSNK1G2, CLK2, PNPLA2, STRN, CLCN7, GSTM2, MFSD6, SRSF1, TUT1, CCDC9, SMAD9, KIF25, MRPL4, GPR25, TAOK2, FAM163A, KLKB1, PLA2G12A, ADRA2C, BAHD1
